CPC005 VCAP 24H-e6 berbamine-10.0
Homo sapiens, Enrichr library LINCS L1000 Chem Pert

Set type: genes differentially expressed after treatment with a drug or compound
Resource: https://clue.io/

Up-regulated or higher (30):
- EP400 (E1A binding protein p400)
- CHRDL1 (chordin like 1)
- MEIS3P1 (Meis homeobox 3 pseudogene 1)
- ABL1 (ABL proto-oncogene 1, non-receptor tyrosine kinase)
- CDK2 (cyclin dependent kinase 2)
- SPP1 (secreted phosphoprotein 1)
- CLTA (clathrin light chain A)
- GGA2 (golgi associated, gamma adaptin ear containing, ARF binding protein 2)
- ARHGAP28 (Rho GTPase activating protein 28)
- GNB5 (G protein subunit beta 5)
- DNAJC9 (DnaJ heat shock protein family (Hsp40) member C9)
- DSG2 (desmoglein 2)
- CHRND (cholinergic receptor nicotinic delta subunit)
- CFAP45 (cilia and flagella associated protein 45)
- MAP2K2 (mitogen-activated protein kinase kinase 2)
- ATP6V0E1 (ATPase H+ transporting V0 subunit e1)
- MSH6 (mutS homolog 6)
- NBR1 (NBR1 autophagy cargo receptor)
- NAXD (NAD(P)HX dehydratase)
- TMEM109 (transmembrane protein 109)
- NCR3 (natural cytotoxicity triggering receptor 3)
- CA12 (carbonic anhydrase 12)
- BATF (basic leucine zipper ATF-like transcription factor)
- DLGAP1 (DLG associated protein 1)
- HLA-DRA (major histocompatibility complex, class II, DR alpha)
- NOTCH1 (notch receptor 1)
- MTMR7 (myotubularin related protein 7)
- GHR (growth hormone receptor)
- MT1G (metallothionein 1G)
- CIZ1 (CDKN1A interacting zinc finger protein 1)

Down-regulated or lower (6):
- ADCK2 (aarF domain containing kinase 2)
- PHC1 (polyhomeotic homolog 1)
- APOC4 (apolipoprotein C4)
- ATP2A3 (ATPase sarcoplasmic/endoplasmic reticulum Ca2+ transporting 3)
- ALDH6A1 (aldehyde dehydrogenase 6 family member A1)
- APOOL (apolipoprotein O like)
